Organism: Homo sapiens
Source: Enrichr library LINCS L1000 Chem Pert
Set type: genes differentially expressed after treatment with a drug or compound
Resource: https://clue.io/

Up-regulated or higher (57):
PPP6R1, KIF5B, SLC38A7, ARHGAP19, ID4, OGT, NOC2L, ZNHIT6, PNLIPRP2, IL17RC, ZNHIT2, TJAP1, IKZF4, XBP1, KCNA3, COCH, CDC42, GOLPH3, ITCH, TCF7, NOX4, TGM5, ULK2, FERMT2, PGRMC1,
ITGB5, LOX, PRR14, ITGBL1, KCNJ12, PIP4K2A, ITGA2B, DTNA, TGFBR2, ZNF79, ZNHIT3, NR0B1, VHL, ZNF787, ITGA2, ZSCAN12, ZNF783, HAVCR1, PTMA, HUS1, PYY, KCND3, TCF12, SHTN1, NR0B2,
RPAP1, DNAAF11, DKFZP434A062, ITGB6, CALU, BEX4, L1CAM

Down-regulated or lower (76):
- TMCO1 (transmembrane and coiled-coil domains 1)
- ARPC2 (actin related protein 2/3 complex subunit 2)
- NREP (neuronal regeneration related protein)
- BHLHE40 (basic helix-loop-helix family member e40)
- CALM1 (calmodulin 1)
- JADE2 (jade family PHD finger 2)
- MYL9 (myosin light chain 9)
- BBS4 (Bardet-Biedl syndrome 4)
- SKIC2 (SKI2 subunit of superkiller complex)
- RHOV (ras homolog family member V)
- C3 (complement C3)
- GATA2 (GATA binding protein 2)
- ATXN7L1 (ataxin 7 like 1)
- ACSBG1 (acyl-CoA synthetase bubblegum family member 1)
- ALX3 (ALX homeobox 3)
- GNPDA1 (glucosamine-6-phosphate deaminase 1)
- PSMD2 (proteasome 26S subunit ubiquitin receptor, non-ATPase 2)
- H4C4 (H4 clustered histone 4)
- METRN (meteorin, glial cell differentiation regulator)
- CNOT4 (CCR4-NOT transcription complex subunit 4)
- ASGR2 (asialoglycoprotein receptor 2)
- CEACAM5 (CEA cell adhesion molecule 5)
- SMNDC1 (survival motor neuron domain containing 1)
- CCHCR1 (coiled-coil alpha-helical rod protein 1)
- GBX2 (gastrulation brain homeobox 2)
- COL11A2 (collagen type XI alpha 2 chain)
- LAMP5 (lysosome associated membrane protein 5)
- HSF1 (heat shock transcription factor 1)
- EED (embryonic ectoderm development)
- CREB3L1 (cAMP responsive element binding protein 3 like 1)
- PLS1 (plastin 1)
- CCL5 (C-C motif chemokine ligand 5)
- BTC (betacellulin)
- FDFT1 (farnesyl-diphosphate farnesyltransferase 1)
- RFC2 (replication factor C subunit 2)
- SLC25A14 (solute carrier family 25 member 14)
- ELF5 (E74 like ETS transcription factor 5)
- HNRNPH2 (heterogeneous nuclear ribonucleoprotein H2)
- COL10A1 (collagen type X alpha 1 chain)
- QTMAN (queuosine-tRNA mannosyltransferase)
- CALML5 (calmodulin like 5)
- ATG9A (autophagy related 9A)
- ESS2 (ess-2 spliceosome associated protein)
- HEBP1 (heme binding protein 1)
- CEP83 (centrosomal protein 83)
- CCDC144A (coiled-coil domain containing 144A)
- KLHL21 (kelch like family member 21)
- C2 (complement C2)
- APOC4 (apolipoprotein C4)
- JMJD6 (jumonji domain containing 6, arginine demethylase and lysine hydroxylase)
- CD84 (CD84 molecule)
- ARHGAP25 (Rho GTPase activating protein 25)
- FGFR2 (fibroblast growth factor receptor 2)
- ADRA1A (adrenoceptor alpha 1A)
- AURKA (aurora kinase A)
- ESRRA (estrogen related receptor alpha)
- STAT5B (signal transducer and activator of transcription 5B)
- CTNND1 (catenin delta 1)
- AQP1 (aquaporin 1 (Colton blood group))
- MAP3K4 (mitogen-activated protein kinase kinase kinase 4)
- CASP3 (caspase 3)
- CCL18 (C-C motif chemokine ligand 18)
- APEH (acylaminoacyl-peptide hydrolase)
- ATPAF2 (ATP synthase mitochondrial F1 complex assembly factor 2)
- AP1M2 (adaptor related protein complex 1 subunit mu 2)
- GRB10 (growth factor receptor bound protein 10)
- CARMIL1 (capping protein regulator and myosin 1 linker 1)
- EML3 (EMAP like 3)
- CFLAR (CASP8 and FADD like apoptosis regulator)
- BMP7 (bone morphogenetic protein 7)
- CD59 (CD59 molecule (CD59 blood group))
- GATA1 (GATA binding protein 1)
- ADAM28 (ADAM metallopeptidase domain 28)
- SH3BP5 (SH3 domain binding protein 5)
- PHGDH (phosphoglycerate dehydrogenase)
- LYRM1 (LYR motif containing 1)

Set: CPC004 PC3 24H-daunorubicin-10.0
